Organism: Homo sapiens
Source: Enrichr library LINCS L1000 Chem Pert
Set type: genes differentially expressed after treatment with a drug or compound
Resource: https://clue.io/

Up-regulated or higher (158):
OPRM1, CPNE6, TLR5, HSPH1, AHCYL2, PTPRF, INPP1, ITGA8, LAP3, EIF2D, PRCP, PNKP, BMP10, DHRS12, AURKA, RBM15B, EPS8, ATXN7L1, APLNR, LAMB4, EDA2R, RAB3GAP2, BEST2, CHMP6, WSB2,
CALCRL, CDC14B, HDC, XPNPEP2, GHR, DDX52, DNMT3L, CCT6A, ADH5, NPR2, ZNF586, NR2F6, CACNB2, NPEPL1, HLA-DRA, SPP1, CFH, DPY19L1, EPOR, DDX27, CCNA1, ABCC8, ABCA6, WWC2, C1orf35,
HOXB8, CEP85, BMP15, HMGXB4, APLP1, PMPCA, ALOX5AP, RGS5, CCDC6, PTK2B, GTF2E2, AZGP1, DNAH6, GNAI3, SLC26A1, IFNA2, KDM6A, ATP5MJ, DYNC1LI1, GDF10, GADD45A, CLASP2, C2CD3, APBA1, PTPRC,
PNLIPRP2, EPHA3, TMT1A, ALDOB, WNT7A, DPT, PRKCQ, ACAT2, SPAG7, ALDH3A1, SOX11, IKBKB, TMEM230, MBD2, FOXC2, ARF3, NPBWR2, DMTN, RREB1, EI24, ANK1, ST3GAL6, VWA7, REEP4, NFIB,
C11orf71, MAP3K4, ARID4B, DYNLL1, PMP22, FAS, TBC1D9, FRS2, ABCA5, TMEM97, ARIH1, EDDM3B, COL1A1, MELK, ATP2B1, CA5BP1, CDKN2A, EDEM3, LAMA3, CCDC59, ITGB3, FAM53B, AASS, NRXN2, LSM14A,
FAM234B, EPB41L1, OSGIN1, ALMS1, AKR1C2, HADHA, AKAP9, ATP6V0E1, SLC14A2, SLC2A6, KCNQ1, GNAQ, RHOV, ANKRA2, AP1G2, ANP32A, ELP4, WASHC3, ENPP1, MIS18A, RASA1, ARL4C, SLC17A7, FAM53C, GOLGB1,
CACNA1I, CCNA2, PNP, NOTCH1, CLEC16A, FAM149B1, APOE, CACNA1D

Down-regulated or lower (129):
ACSBG1, ACSL5, ACTB, ADGRE5, AGK, AKAP8, AKAP9, AKT1, ALPK1, ANKRD36BP2, ANXA2P3, ARMH3, ASB9, ASGR1, ATP2A3, ATP2C1, ATP6V0C, ATP7A, AURKA, BAD, BAZ2A, BCS1L, BLCAP, BLK, BLNK,
BLOC1S1, BMAL1, BMP8B, BTN3A1, C19orf53, CADM4, CAMK2G, CASP6, CBX4, CBX8, CCNH, CDC14A, CDC27, CDKN1A, CDKN2D, CENPC, CES3, CETN3, CLSPN, CNOT6, CNPY2, COL5A1, COL6A1, CPSF7, CR2,
CRB1, CREBZF, CRIPT, CROCC, CSGALNACT2, CTNND1, CYP2A7P1, DAXX, DCAF7, DHDDS, DHRS2, DHTKD1, DIAPH1, DICER1, DNAJC6, DOK4, DPT, DPYD, DUSP3, DUSP4, EAF2, EIF1, EIF3G, EML3, EMX1,
ERLIN1, ERLIN2, FGF18, FGFR2, FMO2, FOXM1, GID8, GLOD4, GPATCH3, GPER1, GPR161, GPR25, HFE, HHEX, HILPDA, HLA-DMA, HNRNPL, HUWE1, ICA1, ITGB3, KCNK15, LILRB3, LINC01565, MAPKAPK2, MNAT1,
MOG, MYL9, NRP1, NUP210, NUP93, OXA1L, OXCT1, PIGK, PSMB1, PTK2B, PTPRK, RASGRP2, RECK, SHB, SLC25A46, SLC2A9, SLF2, SMNDC1, SNCA, SPTAN1, SRC, TG, TIMM17B, TUBB6, UBE3B,
VPS72, YRDC, ZMYM2, ZNF83

Set: CPC010 VCAP 24H-trichostatin a-10.0
